estrogen GSE48927 mcf7:195
Homo sapiens, Enrichr library MCF7 Perturbations from GEO

Study: GSE48927
Set type: genes differentially expressed in MCF7 cells after a perturbation
Resource: http://www.ncbi.nlm.nih.gov/geo/

Up-regulated or higher (332):
QSOX2, RNA28S5, LYSMD2, BRIX1, PSMB10, GINS2, NPM3, EIF3B, MRTO4, NHP2, NOP16, IGFBP4, HPRT1, FAM86C2P, RRS1, SLC16A6, MCM3, PFAS, NOLC1, SIAH2, NAT10, RRP12, SGK1, RMI2, PNO1,
CCDC88C, MCM7, DSCC1, RAN, SURF2, IL17RB, PPAT, ADISSP, CCDC86, ADM, E2F5, TIMM8A, VLDLR-AS1, IPO4, SNHG17, CHCHD4, ZP3, MICB, NETO2, NDUFAF2, SLC7A5, AIMP2, HAUS7, CALCR, DDX10,
SERPINA3, SLC35F6, SLC19A1, ANKRD33, SLC2A1, MCM5, CD44, PES1, TRMT61A, PRMT3, UGCG, IRS2, MYB, SLC39A6, AMD1, ABAT, CA12, TPD52L1, PKIB, NR2C2AP, IER3, OGFOD1, TIGD5, KCNF1, RPL29,
LINC01291, SLC22A5, FAM216A, MTHFD1, GRWD1, KRT15, MED13L, DDX21, C1QTNF6, NTAQ1, BYSL, PRR32, NIFK, NADSYN1, RCL1, MCM10, WDR4, GFRA1, RABEPK, DEPTOR, TWNK, KLF4, NOP58, SNHG15, F12,
CKS1B, ITPK1, ZNF529, CAP2, GEMIN4, NUP35, NXNL2, KAT2A, UTP4, NOP56, SLC25A15, TFF1, FOS, IRX2, MYOF, SNHG1, PDCD2L, HSPB8, CTPS1, TSEN2, RASGRP1, FAM86C1P, BOD1, RPS7, ZNF239,
MRPL15, ADCY3, UBE2T, CDCA5, C1QBP, SOX3, XRCC3, SRSF7, FAM86B1, RERG, FLNB, CYP26B1, TRAP1, NRIP1, SNORD104, XPOT, NABP1, PGR, LIG1, FGD3, SLC25A19, NHERF1, RAB30, DDX55, FKBP4,
STC1, CUEDC1, EXOSC2, CISH, IFRD2, TSKU, RBM14, PUS1, SLC38A3, PRAG1, POLR1C, SLC3A2, VPS9D1-AS1, HSCB, GPATCH4, EPS15L1, UHRF1, ALKBH2, TST, IGFBP5, ADCY1, TMEM120B, GFOD1, PAM16, NT5C2,
EEIG1, SNRPA, ZNF696, TPBG, VGF, THSD4, PLOD2, SLC35F2, AUNIP, TRIM8, CAV1, GINS3, GADD45A, YDJC, PRSS23, SRM, TH, DTL, FJX1, RHOD, RPP40, GALNT4, NOC3L, LRFN4, RPL13,
POLA2, IGF1R, ADCY9, HEY2, PDCD5, KCNK6, UBIAD1, SLC1A5, KICS2, DDIT3, CA2, GPR68, DKC1, GPT2, PPRC1, GREB1, ASNS, DKK1, ULBP1, AP1S2, HERC6, BCYRN1, DDIAS, NOP2, SNHG9,
ELOVL2, MYC, PUS7, PNP, MAP6D1, GADD45B, STC2, NDUFAF4, SNORA61, CXCL12, TRMT1, MRPL12, MCM2, THOC5, B3GALNT1, POGLUT1, SNORA70, CMSS1, KLHL35, CCND1, RAB31, RRP15, PEX11A, METTL1, CTSD,
THBS1, CDT1, MLKL, NIP7, HNRNPAB, FOXC1, WDR75, MESP1, COA7, CDC45, PUM3, EMG1, SLC27A2, SLC7A1, CELSR2, DDX56, SLC24A3, OLFML3, TRIP13, LYAR, RAPGEFL1, KRT19, MOCOS, ODC1, IRS1,
POLD2, BOP1, ST8SIA6, ASCL2, LMNB2, RPF2, HRK, ADAMTS9, SLC35D4, PA2G4, NXT1, ZNRD2, SEMA3A, RARA, FAM86HP, SFXN2, PCYOX1L, EGLN2, PHLDA1, CHCHD10, PVT1, CARD19, HMGB2, C19orf48P, UCK2,
PAICS, WDR12, MCM6, NAV2, NOCT, MRPL24, TIPARP, MTHFD1L, KCNK15, MPPED2, PRIM1, CT62, ATAD2, FCMR, SNORA67, LRIG1, MTHFD2, NEIL2, MT1X, POC1B, PAK1IP1, ADSL, CHEK1, PDSS1, MTFP1,
SULF1, KRT13, ABCE1, MREG, PCP4, EXOSC5, TTF2

Down-regulated or lower (268):
ABCA1 ABCC3 ABCC5 ABCD1 ABHD4 ACAA2 ACAD11 ACKR3 ACSL1 ACSS1 ADGRL2 ADTRP AGR2 ALDH1A3 ALDH3A1 AMPH AMTN ANKRD50 ARHGEF16 ARHGEF3 ARID5B ARMC7 ARNT2 ATOSA ATOSB
ATP2A3 B3GALT4 BAMBI BCAR1 BCAR3 BCAS1 BCAS3 BCL3 BCL6 BHLHE40 BIK C1orf115 C4orf33 CAB39 CACFD1 CAPN9 CBX6 CCDC83 CCNG2 CCNO CD24 CDC42EP4 CDC50A CDK6 CEACAM5
CEACAM6 CEMIP CEP70 CFAP206 CFAP410 CLN3 CMTM8 CMYA5 CNN3 COBLL1 COL9A2 CREB3L2 CREB3L4 CREBRF CROT CTF1 CTNND2 CTSK CTSV CYBRD1 CYP1A1 CYP1A2 DAB2 DCP1A DCP2
DENND11 DHCR24 DIP2B DRAM1 EFHD1 EFNA1 EFNB3 EID2 EMP1 ENC1 EPAS1 EPHX1 EPOR EPS8 ERMP1 FA2H FAM114A1 FAM174B FAM3C FBXO36 FNBP1 FOXN4 FZD2 GABBR2 GALNT12
GCHFR GCNT1 GLCE GLIPR2 GLRX GOLGA4 GOLGB1 GPC4 GRAMD1A GRHL3 HBP1 HERC3 HILPDA HIVEP1 HOPX HOXC13 HPS3 ID2 ID3 IDH1 IGSF3 IL1R1 IL4R IQSEC1 IRF2BPL
ITGAV KHNYN KIAA0513 KIAA1217 KTN1 KYNU LIMA1 LIMCH1 LITAF LMCD1 LOC100129550 LSM14A LXN LYPD3 MAOA MARCKS MCCC1 MEGF6 MEGF9 METTL25 MIA3 MSX2 MTHFR MXD4 MYCBP2
MYO1B MYO6 NCAM2 NDRG1 NECTIN3 NEU1 NHERF2 NHSL3 NRP1 ORMDL3 PACS1 PANX2 PCTP PDS5B PIAS3 PIK3R3 PINK1 PLEKHF2 PLEKHH2 PLK2 PLPPR2 PLS1 PLXNB1 PNPLA2 PPFIBP2
PPL PPP1R3C PRKCH PROM2 PRR15L PRSS22 PRSS8 PSCA PSD4 PTGER4 PTPN13 RAB15 RAB20 RAB26 RAP1GAP RASD1 RASEF RFTN1 RIPOR3 RIT1 RND1 RND3 RNF144B S1PR3 SALL4
SASH1 SAT2 SEC16A SERPINB1 SERTAD4 SH2D4A SH3BP4 SH3RF1 SHISA2 SIRT4 SIX4 SLC12A2 SLC22A23 SLC25A29 SLC39A10 SLC44A3 SMAD3 SMCO4 SNORA70B SNORD13 SNORD3D SNTB2 SOX2 SPATA17 SPIRE2
SRARP ST3GAL1 SUSD6 SWSAP1 SYNJ2BP TBC1D2 TEAD2 TENT5B TFPI TGFB2 TGFB3 TLE1 TM4SF1 TMEM135 TMEM263 TMEM45B TMEM94 TMPRSS2 TMTC2 TNFRSF11B TNS3 TOP2B TP53INP1 TP53INP2 TRAFD1
TRAM2 TRIB1 TRIM2 TSPAN9 UBR3 UGT1A6 VASN VPS37D WASHC3 WIPI1 YPEL3 YPEL5 ZBTB46 ZFP36L2 ZNF211 ZNF467 ZNF641 ZNF827
